Gene set: hydroxyachillin-2812
Species: Homo sapiens
Database: Harmonizome dataset CMAP Signatures of Differentially Expressed Genes for Small Molecules
Set type: small molecule perturbation
Association: gene-small molecule associations by differential expression of gene following small molecule perturbation
Measurement: gene expression by microarray

Increased expression (98):
- ROM1 (retinal outer segment membrane protein 1)
- PPIL2 (peptidylprolyl isomerase like 2)
- SLC35E2A (solute carrier family 35 member E2A (pseudogene))
- FAM76A (family with sequence similarity 76 member A)
- TMEM63A (transmembrane protein 63A)
- CSF2RB (colony stimulating factor 2 receptor subunit beta)
- FASLG (Fas ligand)
- CACTIN (cactin, spliceosome C complex subunit)
- TBX10 (T-box transcription factor 10)
- APOBEC1 (apolipoprotein B mRNA editing enzyme catalytic subunit 1)
- IRF8 (interferon regulatory factor 8)
- MTHFR (methylenetetrahydrofolate reductase)
- SYT5 (synaptotagmin 5)
- HLA-DPA1 (major histocompatibility complex, class II, DP alpha 1)
- HSD17B14 (hydroxysteroid 17-beta dehydrogenase 14)
- IL1RAPL2 (interleukin 1 receptor accessory protein like 2)
- RFX2 (regulatory factor X2)
- SEMA6D (semaphorin 6D)
- FUT6 (fucosyltransferase 6)
- HES2 (hes family bHLH transcription factor 2)
- DOHH (deoxyhypusine hydroxylase)
- CACNA1I (calcium voltage-gated channel subunit alpha1 I)
- PPP2R3B (protein phosphatase 2 regulatory subunit B''beta)
- AGER (advanced glycosylation end-product specific receptor)
- CSPG4 (chondroitin sulfate proteoglycan 4)
- MAL (mal, T cell differentiation protein (MAL blood group))
- PPP2R5B (protein phosphatase 2 regulatory subunit B'beta)
- TTLL4 (tubulin tyrosine ligase like 4)
- HCFC1 (host cell factor C1)
- CASP4 (caspase 4)
- MYH7 (myosin heavy chain 7)
- WHRN (whirlin)
- TBX5 (T-box transcription factor 5)
- CD1A (CD1a molecule)
- INHA (inhibin subunit alpha)
- ARVCF (ARVCF delta catenin family member)
- EDAR (ectodysplasin A receptor)
- CNN1 (calponin 1)
- SCN11A (sodium voltage-gated channel alpha subunit 11)
- TRAPPC9 (trafficking protein particle complex subunit 9)
- NOP14-AS1 (NOP14 antisense RNA 1)
- STARD8 (StAR related lipid transfer domain containing 8)
- SIRT4 (sirtuin 4)
- VAC14 (VAC14 component of PIKFYVE complex)
- CABIN1 (calcineurin binding protein 1)
- POFUT1 (protein O-fucosyltransferase 1)
- AKAP7 (A-kinase anchoring protein 7)
- TICAM1 (TIR domain containing adaptor molecule 1)
- MMP25 (matrix metallopeptidase 25)
- HLA-DOA (major histocompatibility complex, class II, DO alpha)
- SERPINA7 (serpin family A member 7)
- CD79B (CD79b molecule)
- SLC7A9 (solute carrier family 7 member 9)
- PILRA (paired immunoglobin like type 2 receptor alpha)
- LHX1 (LIM homeobox 1)
- GAD2 (glutamate decarboxylase 2)
- SLCO2A1 (solute carrier organic anion transporter family member 2A1)
- TRIB2 (tribbles pseudokinase 2)
- ZNF646 (zinc finger protein 646)
- ARHGDIB (Rho GDP dissociation inhibitor beta)
- MEGF6 (multiple EGF like domains 6)
- TNNT2 (troponin T2, cardiac type)
- TAP2 (transporter 2, ATP binding cassette subfamily B member)
- IGHM (immunoglobulin heavy constant mu)
- OCLM
- CASP1 (caspase 1)
- HSF2BP (heat shock transcription factor 2 binding protein)
- PLA2G2A (phospholipase A2 group IIA)
- CD8A (CD8 subunit alpha)
- PML (PML nuclear body scaffold)
- SVEP1 (sushi, von Willebrand factor type A, EGF and pentraxin domain containing 1)
- HAP1 (huntingtin associated protein 1)
- ITGA3 (integrin subunit alpha 3)
- SPN (sialophorin)
- AEBP1 (AE binding protein 1)
- JPT2 (Jupiter microtubule associated homolog 2)
- SLC48A1 (solute carrier family 48 member 1)
- SGK2 (serum/glucocorticoid regulated kinase 2)
- CPB1 (carboxypeptidase B1)
- AGO4 (argonaute RISC component 4)
- DMTN (dematin actin binding protein)
- ZSWIM1 (zinc finger SWIM-type containing 1)
- MYO15B (myosin XVB)
- MAPK8 (mitogen-activated protein kinase 8)
- PDCD2 (programmed cell death 2)
- SH2D3A (SH2 domain containing 3A)
- TM4SF4 (transmembrane 4 L six family member 4)
- STAB1 (stabilin 1)
- HNRNPA3P1 (heterogeneous nuclear ribonucleoprotein A3 pseudogene 1)
- IL19 (interleukin 19)
- TNFRSF8 (TNF receptor superfamily member 8)
- OAS2 (2'-5'-oligoadenylate synthetase 2)
- RUNX1 (RUNX family transcription factor 1)
- GCNT2 (glucosaminyl (N-acetyl) transferase 2 (I blood group))
- C3AR1 (complement C3a receptor 1)
- KRT19P2 (keratin 19 pseudogene 2)
- CD82 (CD82 molecule)
- TRD (T cell receptor delta locus)

Decreased expression (100):
AIRIM, ANXA1, ARHGEF10L, ATP11B, BICRA, C17orf75, C1orf159, CAMK1, CD302, CD81, CENPC, CHKB, CLEC16A, CPOX, CRISPLD2, DBNDD1, DEAF1, DENND4A, DNMT3A, EEF2KMT, ENTPD7, ETAA1, EYA2, FAM30A, GAMT,
GATC, GPRC5C, GRB2, GTF2H3, H2AJ, HIRA, HOOK1, INPP5A, IP6K1, KCNN4, LINS1, LRIF1, LRRC8E, MBTD1, MGC12488, MINDY3, MITF, MTM1, MYL12A, NEAT1, NIPAL2, NPY1R, NRBF2, OXR1, PARP16,
PARP4, PGGT1B, PLA2G12A, PLD3, PLEKHB1, PMP22, POLR2J2, PPIP5K2, PPM1G, PSTPIP2, PTBP2, PTPRE, PUS7L, RAB33B, RAD54L, RBM41, RESF1, REV3L, RIPK1, SCRIB, SLC25A21, SLC36A1, SLC4A8, SMAD7, SOWAHC,
STXBP3, SUZ12P1, SYNGR3, TAF6, TMEM135, TMEM62, TNKS2, TNS3, TPST2, TPTE, TRAIP, TRMT2B, VASH2, WDR76, XRCC2, YTHDF3, ZBTB3, ZBTB6, ZHX2, ZNF143, ZNF227, ZNF408, ZNF768, ZNF813, ZW10
